Set: MRGPRX2 knockdown 96h MCF7
Species: Homo sapiens
Database: Enrichr library L1000 Kinase and GPCR Perturbations
Set type: genes differentially expressed after knockdown, knockout, mutation or overexpression of the named gene
Resource: https://clue.io/

Up-regulated or higher (300):
MAK, SUPT5H, GABRQ, PCCB, FBXL15, FBXO9, HLA-DOA, SIRPG, HCG4, SQOR, ATP4B, FMR1, FETUB, HOXB8, MRPL42, PANX1, NOL12, GJD2, KCNJ9, LAGE3, OR2F2, GPLD1, CXXC4, VGLL3, RPS15,
TRPV5, GIPR, MYO1D, SPEN, ST8SIA5, NXPE4, THBS3, DNAH3, KHDRBS2, RGS11, IGFBP6, NPIPB3, NOP14-AS1, RPS27A, SPATA1, SMARCA5, UBE2O, LOC100507619, LYPLA2P1, SHBG, RYR3, METAP1, CASP9, BIRC2, GBX1,
SSTR3, AGPAT3, H4C1, TUB, CIDEA, FTO, CATSPERZ, DNAAF1, KLF12, SGCD, EAPP, ECSIT, DEF8, DGCR6L, UNC45A, TBC1D2B, SMG7-AS1, NDUFB11, TPT1, ERC2-IT1, SLC25A46, MYH14, LOC100129361, RPS23, QPCTL,
DRC4, KCMF1, UBFD1, DRD5, ZNRD2, FCER1A, CLDN14, CDK20, MTHFR, KIR2DL1, DIS3, EID1, GHSR, KCNK13, ALX3, HHIPL2, PHLDB1, MOK, NMUR1, ADGRB1, STEAP1B, CMKLR2, UGGT2, CDO1, SLC12A1,
GPX5, LOC441601, MAMLD1, ACTR1A, MBOAT7, KLHL28, ARAP1, WDR73, ZNF324B, P2RX3, ABCB8, TMEM177, PDYN, PDX1, MNX1, KCNJ5, PITPNM3, INTS1, DKC1, DSPP, APC2, CERK, FAAP24, ZNF471, RAMP2,
PPP2R5A, SLC4A5, SOX18, UFC1, NDUFB3, KHK, HOXC8, CBL, LMTK1, SH3BP5, ZIC4, PRAMEF12, MRNIP, ADAMTS13, NPPA, SPAG8, UBTF, DERL2, NR2C2, TRADD, RSF1, LIPE, RERGL, RPP40, B9D2,
ASMTL-AS1, CANT1, TBC1D8B, RS1, VEZT, IL25, P2RX2, CRTC1, RABGGTA, SP140, FAM215A, MVK, ITGA7, XPNPEP3, CRYAB, GPR135, SRY, CEBPZ, CTLA4, NHLH2, TRABD, CLSPN, RPL39, VAPB, CCL13,
HTR4, EOLA2, PLAC1, SEC24B, GDF11, ARHGAP44, TRPC2, RPS18, PAX7, BTNL2, CYP2D6, SNRK, OLIG2, PFKFB2, BMP10, LPAL2, MARCHF5, AGRP, LRRC41, TRAPPC9, RFX1, VPS53, SPPL2B, SCRG1, NRSN2,
MMP17, GABRB2, EEF1A1, ME2, CCDC88A, PCDH12, GPR75, ARF6, TMEM53, ATIC, FBXO22, MCFD2, RPL41, KRI1, FAM86C1P, BRD7, TSPAN1, SLC25A4, SKIC8, IFT74, RPS15A, MYO1B, PHF2, DPP3, DAXX,
SERPIND1, NFATC3, NRG2, RNF13, RPS24, TRBV10-2, CNNM2, GSN-AS1, HEY2, KHDC4, FLT4, CHRNB2, LILRB5, RPL23A, SYNGR4, GPR4, ELP6, RBM15B, PPP6R2, MED25, MAU2, KCNA2, IRF2BP1, PPIA, LOC440792,
MPIG6B, INPP4A, UBQLN4, OR7A17, ATRX, ARFGAP3, POFUT1, RUSC2, CCPG1, SKAP1, APOL5, CHST10, GPT, CYLD, MYO5A, EOLA1, TNRC6B, FABP7, MRPL40, PIGO, SLC38A3, DNAJC6, ADGRL3, DIDO1, POLR3E,
PCDH11Y, ASCL3, BICDL1, OR10H2, RAVER2, ITFG1, TMEM87A, GTF3C3, EBF2, RENBP, SPCS3, DIAPH1, EIF3L, CHAT, WDR7, KRT19P2, LPIN1, ERGIC3, ZNF518A, NAA40, CST8, HACL2, SMAD2, B4GALT1, ZNF44

Down-regulated or lower (300):
ICE2, GPRC5C, PGK2, MCC, OVOL2, SQSTM1, PCNX2, RPL21, TYMS, RPS9, OR7E24, YJU2, SRRM1, CNTNAP3B, RTEL1, HMGA2, BNIP1, BTN2A3P, KIF25-AS1, SDF2, MPZL1, PAPOLG, NDUFAF5, PLXNB1, MEG3,
RBM4B, WASHC5, TBL2, AMDHD2, ENSA, RNF220, ZNF22, NFYB, SLURP1, CAVIN2, KIAA0408, MYL7, NSD3, ATG13, PLIN2, GMEB1, KPNA3, ESRRB, CAMKK2, ETV4, DCAF8, OPRK1, CNDP2, PCNA, LIPC,
RANGAP1, LIMK1, N4BP3, FANCG, LAX1, RNF141, UBE2I, NUFIP1, FLII, ZNF408, ANKLE2, RPLP0, UCP3, SMG6, RFX3, NEUROD4, GATA3, SAP18, LPAR2, SMARCD1, PTPRA, ARPC4, PIAS4, TADA2A, RMND1,
COG2, KHSRP, C10orf88, TIA1, ADD1, IFT122, ITGB5, SLC25A24, TRGV5, STMN1, MMD, UPK3A, CPSF1, SLC6A2, SMYD5, FOXL1, RNPS1, WDR46, TBL3, WNT8B, NUP160, ERAL1, SUN1, RAB11FIP3, PLEC,
DRG2, SSBP3, RRP15, ZFR2, KANK3, TMEM50A, GPR45, NAAA, GTF2H4, SPATA2, ARAP3, PALS2, BCAS1, WNT5A, AMOT, SORBS2, POU6F1, MORF4L1, LCAT, PPWD1, MARCKS, GJC1, OGG1, CYP19A1, SPRY4,
NAV3, BTN3A2, PDE6G, THAP1, NEUROD6, BRINP2, SLC6A5, SLC4A7, KLHL23, SMAD9, DGKQ, GNPDA1, TMPRSS11E, RNASE4, NFKBIE, PLPBP, ZNF202, LRRC1, TCL6, ANTXR1, GABRB1, ZNF639, RPS10, LIMS1, TRIM27,
TM2D1, CYP2R1, GDAP2, RHO, HTR1D, ZBTB5, FABP2, ADAP1, SNRPB2, MRPS2, CYP39A1, BCL7C, ALKBH1, BAZ2A, PPM1D, F2RL3, USP21, ABCG1, RNF10, GOLGB1, DAB2, KAT6A, BBS1, TNFAIP1, OR1F2P,
PTPN21, PCMT1, UBE3B, SSNA1, LIMD1, TUBB1, CENPA, SZRD1, TRMT1L, MYCBP2, NPEPPS, LARP4B, E2F6, EHMT2, ADIPOR2, TNR, SNRPC, ACIN1, ASB1, SEPTIN8, FCN3, CPNE3, POLRMT, FAM66D, DNAJA3,
PLEK, MAPK7, NFKBIA, ATF2, RBM8A, ADGRA2, TBR1, MTOR, ADARB1, PER2, LATS1, ILK, BAG5, DMTN, LRRC20, BRD3, PCDHA2, PAIP2B, TTC39A, MKKS, TNPO2, CSRNP2, SCAND2P, DEFA6, UBE2M,
SHPK, UBR4, SPON2, POLDIP2, HMGA1, ATG4B, FKBP1A, SLC2A8, RPL11, NKG7, MTMR14, RPS29, TEDAR, IL17A, GAPVD1, ARHGEF3, KIF14, TLR4, PSORS1C1, STX3, ZNF281, PLXNB2, DCAF13, FZR1, KDM5C,
LYPLA1, CORO2A, KSR1, PRKACG, THAP11, DICER1, BTBD8, MYL6, HNRNPC, SLC1A7, CDC42, PRPF40A, RUNX1T1, BTN3A3, TYRO3, TBL1Y, ARSL, STAU2, C1orf159, PTTG3P, RAD9A, RASA3, PLXNA2, SYT1, WDR62,
VPS28, GRM8, ZBTB17, MAPKAPK2, B3GALT2, MPPED1, DONSON, CACTIN, DUSP3, MAP3K9, OR7E19P, GAR1, CD80, FCHO1, ARHGEF28, LRRC8E, PRPS1L1, EIF4G1, CRYBG2, PRRC2B, RIMS3, RPIA, EIF4A2, NDUFA10, TMEM260
